Organism: Rattus norvegicus
Source: Enrichr library TG GATES 2020
Set type: genes differentially expressed in rat or human cells and tissues after a compound
Resource: https://toxico.nibiohn.go.jp/english/

Genes (450):
Il1rap, Tbl1xr1, Atp8a1, Hopx, Gucy1b2, Cyb5b, Sult2a6, Ubxn2a, Rtn4rl1, Tmem37, Prxl2b, Myo7b, Cxcl1, Galnt1, Akr1c8, Gpat4, Cyp51, Ccdc125, Pla2g4a, Acsm2, Wfdc21, Ccnd1, Cyp4a8, Ptprc, Slc25a25,
Vipr1, Rerg, Lin7a, Nuf2, Il7, S100a8, Gulo, Acer2, Chmp4c, Acsm5, Foxh1, Tmem144, Ccr1, Cyp4f6, Slc13a3, Gga2, Fcgr3a, Col1a1, Ube2l6, Dsc2, Rhpn2, Cldn25, Lonp2, Aldh1a1, Rbp7,
Ppp1r3b, Mup4l1, Ablim1, Ajuba, Pdk4, Cyp4a1, Aacs, Idi1, Rora, Pbk, Ect2, Fam89a, Ifnar2, Apon, Rcan1, Herc6, Cd46, Asap2, Sema4a, Ncald, Lox, Slc19a2, Ptpro, Lrtm2, Msmo1,
Ano7, Clec2d2l2, Gnat3, Aldh1b1, Mvd, Dram1, Slfn3, Akr1b7, Csad, Aqp9, Itgb2, Vangl1, Tp53inp2, Ppp2r5e, Adss1, Dguok, Tgfa, Bdh1, Il1b, RT1-Db1, Map3k8, Ptgs1, Prnp, Cdk1, Igfbp2,
Ifitm3, Vnn1, Mcm10, Zfp354a, L3hypdh, Spink1, Isg20, Serpina4, Acsm3, Cd68, Aldh1a3, Cul2, Cib2, Cybb, Spc25, Upp1, Mturn, Tlr1, Rnf19a, Tnfaip8l2, Prr5, Kng2, Acss2, Zscan5b, Cmya5,
Nnmt, Aldh1a7, Plcxd2, Olr59, Cyp2u1, Thumpd1, Ska1, TRIM30E-PS1, Rbm38, Hbb-b1, Pdgfra, Nqo1, Retsat, Pigc, Pklr, Phlda3, Trim59, Gpam, Klf4, Map7d1, Spin2b, Slc22a5, Ankh, Jak3, Aurkb,
Gcnt4, Ddc, Hmgcs1, Ctss, Slc26a8, Dio1, Chd1l, Cyp2d4, Mki67, Hao2, Selenoi, Oaf, Irf1, Gclm, Csrp1, Rbm48, Cdkn3, Plaat3, Rtn4, RGD1559600, Mapkapk2, Cdca3, Pycard, Gpt2, Klrg1,
Enpp2, Cd38, Plau, Dsg2, Bkgd, Nr1d2, Slc13a5, LOC102550824, C1qa, Slc39a14, Il6st, Hamp, Gpld1, Ebna1bp2, Ethe1, Ifi35, Fer1l5, Cndp1, Tfrc, Poteml2, Mdfic, Vwf, Glipr1, Sema3c, Tmem120a,
Slc16a10, Spsb4, Abcd3, Rgs16, Nox4, Bnip3, Hck, Ugt2b34l1, Clec4f, Anks4b, Aurka, Lgals3bp, Shisa3, Paqr7, S100a9, Nat8, Ly86, Hgfac, Pter, Sez6, Racgap1, Hpgds, Cry1, Hmox1, Mphosph10,
Stat3, Ppara, Arl8b, Gas6, Cmtm6, Bub1, Pttg1, Ms4a6a, Msh3, Nrep, Kif23, Cdc20, Lcp1, Pla1a, Ccn2, Rdh5, Asns, Cmpk2, Igfbp1, Extl1, Fam13a, Lipa, Cyba, Stac3, Sesn2,
Tcf19, Mims2, Sbk1, Plekhb1, Gsta3, Lgals3, Ccnb1, S1pr2, Ubash3a, Slc13a4, Cpne8, Ube2c, Lbp, Slc25a23, C2h4orf46, Clca2, MUP8, Arhgef3, Simc1, Adgrv1, Lrat, LILRB4A, Sf3a1, Pmepa1, Cxxc1,
Shcbp1, Cpa2, Dcn, LOC100912041, Tspyl4, Mvk, Myo18a, Cd5l, Inhba, Ca3, Rb1, Tfr2, Ccna2, Hsd17b7, LOC501038, Ildr2, Tlr8, Ces1d, Arl6ip1, Ldhd, Sesn1, Bbs2, Il18bp, Apoa4, Sik2,
Cyp2a1, Nt5e, Knstrn, Tmem176a, Lcp2, Sall1, Ccnb2, Pld1, Acat2, Prlr, Akr7a3, Rgs5, Cd53, Sdr42e1, Id3, Per2, Steap3, Acsf2, Srd5a1, Slc46a1, Tmt1b, Kif20a, Crybg2, Skil, Axl,
Fmo1, S1pr1, Pex11a, Slc4a4, Cdkn1a, Fmo5, C1qb, Aif1, Eprs1, Zdhhc23, Fpgs, LOC100910424, Akr1c14, Ca1, Mpdz, Cyp17a1, Sqle, Pira2, Hsd11b2, Jade1, Cds1, Tom1l2, Tsku, Csrp2, Flvcr2,
Pou6f1, Cd320, Hmmr, Tnfrsf11b, Nr1d1, Prc1, Spc24, LOC102550246, Pik3ap1, Mad2l1bp, Erg28, Fgl1, Map4k4, Hsd17b10, Nim1k, Abca8a, Tacr1, Gcnt2, Mt2, Tp53i11, C1qc, Hsd11b1, Fdft1, Psmb10, Rab11fip5,
Unc5cl, Plscr1, Rrs1, Ldaf1, Unc93b1, Etnk2, P2rx5, Tmem252, Abcb1a, Kdm2a, Tcp11l2, LOC684841, Pclaf, Sirpa, Phtf1, Omd, Nusap1, Micu3, Bche, Crem, Rnpepl1, Cyp1a2, Srgn, Mab21l3, Top2a,
Armc9, Tsc22d1, Ugt2b34, Slc44a1, Serpina7, Lepr, Ap1s3, Lrg1, CRXOS, Hmcn1, Napsa, Ddhd1, Grtp1, Lcmt1, Cdc50b, Obp3, Edem1, Tm7sf2, Ptprf, Pcolce, Ppia, C1qtnf1, Abcc8, Adgre1, Spon2,
Jam2, Tm7sf3, Arsa, Fdps, Fgl2, Anxa3, Sc5d, Adh1-ps1, Il33, Trafd1, Lss, Slc7a7, Slc27a5, Itgae, Pcdh18, Psma7, Ccl21, Clec4a1, LOC102546432, Pfkfb1, Timp1, Afmid, Cimap1b, Acat1, Naprt

Gene set: 14d APL
